LJP007 MCF7 24H-DCC-2036-0.12
Homo sapiens, Enrichr library LINCS L1000 Chem Pert

Set type: genes differentially expressed after treatment with a drug or compound
Resource: https://clue.io/

Up-regulated or higher (57):
ADORA2B, ANXA1, AREG, ATP1B1, CD44, CDH6, CEACAM5, DDIT4, DIPK1A, DKK1, DUSP4, DUSP6, EMX2, FHL2, FOSL1, GDF15, GRB10, IFITM1, IFITM2, IFITM3, IL1RAP, INHBB, JAG1, KRT17, KRT6A,
LPAR2, LY6D, LY6E, LYPD1, MBOAT7, MT1X, MT2A, NIBAN1, NRIP1, PDZD8, PHLDA1, PHLDA2, PLAT, PLAUR, PLSCR1, PRNP, PSPH, RRP12, S100A2, SCCPDH, SEL1L3, SERPINB1, SERPINB9, SERPINE2, SLC2A5,
SMAD3, STC2, TFF1, TFPI, THY1, TMEM176B, TNFSF10

Down-regulated or lower (33):
- ADH1B (alcohol dehydrogenase 1B (class I), beta polypeptide)
- CADM1 (cell adhesion molecule 1)
- CDC42 (cell division cycle 42)
- CELF2 (CUGBP Elav-like family member 2)
- CES1 (carboxylesterase 1)
- COL9A2 (collagen type IX alpha 2 chain)
- COLEC12 (collectin subfamily member 12)
- COX7A1 (cytochrome c oxidase subunit 7A1)
- CXCL5 (C-X-C motif chemokine ligand 5)
- EIF5 (eukaryotic translation initiation factor 5)
- ELAVL1 (ELAV like RNA binding protein 1)
- ENO1 (enolase 1)
- GHR (growth hormone receptor)
- GPX3 (glutathione peroxidase 3)
- GRWD1 (glutamate rich WD repeat containing 1)
- HEBP1 (heme binding protein 1)
- HSPB8 (heat shock protein family B (small) member 8)
- ID2 (inhibitor of DNA binding 2)
- ID3 (inhibitor of DNA binding 3)
- IGHM (immunoglobulin heavy constant mu)
- IGKV1-5 (immunoglobulin kappa variable 1-5)
- IGL (immunoglobulin lambda locus)
- IGLJ3 (immunoglobulin lambda joining 3)
- KIF14 (kinesin family member 14)
- PBX3 (PBX homeobox 3)
- PTCH1 (patched 1)
- ROBO1 (roundabout guidance receptor 1)
- RTN2 (reticulon 2)
- SELENOW (selenoprotein W)
- SORBS2 (sorbin and SH3 domain containing 2)
- TOX3 (TOX high mobility group box family member 3)
- UCP2 (uncoupling protein 2)
- VDAC1 (voltage dependent anion channel 1)
